Organism: Mus musculus
Source: LncRNA2Target, expression changes after lncRNA knockdown or overexpression

Genes that go up (93):
1700088E04Rik, 2310015A10Rik, 5330431K02Rik, 5830469G19Rik, A130019P10Rik, Abcd1, Adamts7, Adcy2, Alx1, Ankrd44, Arfrp1, B3galt1, BC017158, C3, Ca6, Cacna1g, Cbx8, Ccer1, Cdh10, Cdx1, Cep85l, Clcn6, D030074K08Rik, D630023F18Rik, Dennd6b,
Dll3, Edil3, Elf4, Esam, Fos, Foxa3, Fras1, Gm12185, Gpr153, Has2, Hoxa2, Il11, Il18bp, Il20ra, Itga1, Kcnj9, Klc1, Krt23, L3mbtl4, Lcor, Loxl4, Lpin2, Lsp1, Lum, Macf1,
Mageb4, Mapre3, Mark1-ps2, Mfap4, Mtnr1b, Ntn3, Obi1, Or13p5, Or2h2, Or8g54, Pbdc1, Pde6h, Peg12, Pgm5, Plppr2, Ppbp, Psd, Ptbp2, Rab2b, Rab38, Rasgef1b, Rtn4rl2, S100b, Selp, Sema4b,
Shisa3, Siglec1, Slc14a1, Sobp, Sox9, St3gal6, St8sia4, Tafa4, Tmem163, Tmem217, Tnfsf11, Ttbk1, Utp6, Vcan, Zfp316, Zfp972, Zmat1, Zp3r

Genes that go down (15):
Anapc11, Arf3, Arrb2, Dennd10, Hadhb, Jmjd7, Necap2, Ppcs, Spint1, Tbc1d22a, Timm10b, Tmem126b, Uspl1, Wdr83os, Zfp24

Experiment: linc1609 experiment 162
